Gene list: WDR77
Species: Homo sapiens
Database: Harmonizome dataset CM4AI KOLF21J CRISPRi Gene Perturbation Atlas
Description: WD repeat domain 77. WDR77 is a component of the 20S PRMT5 (MIM 604045)-containing methyltransferase complex, which modifies specific arginines to dimethylarginines in several spliceosomal Sm proteins (see MIM 601061). This modification targets Sm proteins to the survival of motor neurons (SMN) complex (see MIM 600354) for assembly into small nuclear ribonucleoprotein core particles (Friesen et al., 2002 [PubMed 11756452]).[supplied by OMIM, Mar 2008] (NCBI Entrez Gene Database, 79084)
Set type: gene perturbation
Association: gene-gene perturbation associations by differential expression of gene A following perturbation of gene B
Measurement: gene expression by RNA-seq

Increased expression (400):
BAX SSTR1 SOX18 GLYAT UNC13C NCF1 IQCJ CCL5 UCP1 PAX5 CACNA1I SULT1A3 TUBB1 SSTR5 TAS2R1 FSD2 PON1 NDST4 KLHL34 NTRK2 PIGZ NDRG1 FOXL2 SIX1 NAPSA
DNAJC5G ZNF503 SCGN HTT FBXL8 ENTHD1 SPINK4 NANOS2 SP7 C11orf87 F8A3 ANKRD30A IRX3 ICAM2 NLRP9 SCTR GLRA2 ANGPTL6 TAS2R42 ANXA1 ADAM21 PADI1 SLX1B SLX1A TGM7
GABRG1 C16orf54 CD38 TRPV6 B3GALT2 TPM2 COX17 PCP4L1 PNOC MMP20 TRPC5OS MPL PRDM13 TBC1D3 ETV7 GPAT2 TDO2 FXYD2 LYZL4 SPMIP9 CXCL13 SIM1 C1QTNF9B IQCF1 BDKRB2
ZNF446 GPR37L1 ZNF705D FAM228A CSAG1 CSAG3 MS4A5 TUBA4B FAM107A UGT2A1 UNC93A MT3 CIMAP1D LINC02798 LOC124902436 H3C13 CTXND1 MINDY4B IHO1 ACP4 ITPRID1 TCIM DENND11 CPLANE1 RACK1
H1-6 HAO2 LGSN GPR132 TARM1 CXCL16 BKGD PTGDR2 CCDC17 TUBA3D C1orf87 RPS18 PCDHA7 ATP13A4 OR2A1 LOC390937 RPL36A CYP26C1 PKNOX1 ZNF98 HAPLN2 RPL11 BLNK C7 RSL24D1
SAA2 CCR3 GJD2 PRR4 SPDYC KCNT1 NHSL1 PRRT1 KLRF1 MIP GZMA TFEC MEP1A KLK7 ERMN LHX9 KISS1 CHI3L2 DCN PFN4 ANKRD61 RBBP8NL NKX6-2 NOX1 CEACAM16
RGS8 LMOD3 MFSD6L PLA2G2C TIGD3 NT5C1B CRHBP KLK3 ILDR2 ZC3H11D SPEF1 P2RX3 GRIN1 RAB40A CFAP61 RAD21L1 ITGB7 TF CD200R1 PPIH AGAP2 ACTC1 GSTA5 ARHGAP40 CXorf49C
CGB7 NIPAL4 SEZ6L FKBP10 STMND1 MAB21L1 COX7B2 LRRC24 MT1X ZPBP CARNS1 ITGAL VTCN1 IL18RAP CASQ1 ALDH3B1 MAGEA12 NDUFAF6 SNTN SLC51B CD86 TRPM2 KCNJ15 PCDHGA3 TOR1AIP2
RPL7A ZNF845 SKA3 MDM4 RPL30 DCUN1D4 PIGBOS1 ID1 DNAI2 CAPN6 FSIP1 BCHE BACH2 TSHZ2 SLC25A5 WDR11 CIAO1 RPL12 MRPL22 MT2A FAAH2 VDAC2 SCLY TENT2 CLDN1
BUB1 RBM3 MED1 MT1M TAGLN PIK3IP1 DOT1L UBE2Q1 S100A11 IL6 C2CD2L FHIP2B NCOA2 MBD1 RPL28 NAPEPLD RAB12 DSCC1 ENDOV SHPRH STRAP RPS6 ST8SIA3 AK3 NSD2
ZNF75A FBH1 NPAS3 CDC14A CCNI PRPF3 ZDHHC21 RPL9 ODR4 FOCAD NRL NDUFB9 NKIRAS2 RPS9 UBR4 NEK4 CCDC63 MT1G PDCL3 RPS8 PCDH7 MRPL19 GTF2H5 ZNF644 CBX2
ZDHHC17 ANKS3 SEMA3A DDX55 NMU CRISPLD1 MED10 RAPGEF5 G3BP2 RPS15A RICTOR MAGI1 TAC3 GAL3ST3 RNF4 RPL36 NRBP1 SCP2 SLC25A4 PCOLCE2 C19orf33 FBXL5 DNAJC24 MTHFD2L DCTN2
TSBP1 RPL15 UQCC2 RPL18 MRPS35 DAB1 STK17A RPS27A STK38L C1R ING1 SLC25A36 TAB3 RPS29 PHLDA3 RPL3 TSPAN17 DDX46 IGFBP2 ESD RPL13A ST14 IFNAR1 WFDC2 FADS2
TMEM200C UQCC4 DIRAS1 DNAH3 CHCHD6 B4GALT2 SCN1A FXR1 PTGR2 EIF4A2 SELENOP HYDIN PLXNA1 NDUFS3 CLK2 PFDN5 PHPT1 SERPINB1 PTAR1 CUL9 FIGNL1 H2BC10 NDUFA13 SCAF8 SLC35D2
SECISBP2 ARL3 MTCH2 CHKB N4BP2L2 DUS3L TSPAN18 HEATR5B ADD1 DCLK1 AP1S2 PCDHGA10 RPL22 RBL2 CHMP5 RWDD3 TMEM53 CTDNEP1 SNAPC2 WRAP53 RNF166 TENM3 APOBEC3D TECTA HRH3
CBX4 CD79B PTAFR NLRP7 LPIN3 POU2F3 LRMDA FRRS1 ZNF395 KTI12 ESYT2 FH ATF7IP MAN2B1 ZNF22 RAP1B PDK1 TMTC1 ZDHHC18 RPS3 CPQ HGS PABIR1 ATRAID MFSD11

Decreased expression (182):
C19orf38, USP35, GSAP, CFAP44, SULF1, ACP5, MROH8, GABRB1, AP4B1, ZNF783, ANKRD35, H4C9, ELOVL6, DLGAP2, CHRNE, NAGS, ST8SIA6, EML6, DYNC1H1, ZNF324, BRCA1, ATP5PB, ZNF592, JRKL, IFT52,
UBALD1, TYW1B, PDSS2, ARF6, PTPN18, AHCTF1, PLA2G10, ABCC9, CD36, NLRP1, DNAI1, IL15RA, AKAP8L, TMEM86B, WSCD2, PCDHB12, CCN3, MIER3, HRC, MIDN, AMH, NOXO1, LOC124902694, S100A2, DIO1,
ALOX12B, SPON2, NR4A2, TLDC2, SPATA16, AXDND1, OVOL1, SMKR1, PIH1D2, SMPX, ALKBH5, FAM240C, KLF4, TMEM102, C22orf15, RGS11, FAM43B, FBXL22, KCNG2, DSCAML1, ATXN1L, MARCHF11, FGF20, USF1, ZBTB14,
TAF12, GSTZ1, CD164L2, ZNF784, CEND1, RABL2B, ZWILCH, ZNF521, SQLE, MRPS16, DUSP1, TOR1A, AMZ2, RNF2, ATRN, CANX, PHACTR4, RAD50, FKBP3, ILRUN, BRI3BP, MSH6, PIGX, ZNF664-RFLNA, ANAPC10,
TUBD1, SIK2, MAST2, BORCS8, TRIM71, CCDC73, HDLBP, POGLUT1, RASGRP2, SPATA2L, PMM2, HHIPL1, SRSF6, SLC39A10, ESRP2, CALN1, UHMK1, PHKG2, ARPC1B, ACLY, DNAH9, MPZL1, RGPD8, SLC26A3, NR4A1,
ABCB4, CHST2, HYLS1, MRPL1, MCM3, SPAG17, SNN, PLEKHA3, MAP7D1, NETO2, CNTN4, PKIB, ZDHHC14, RGPD2, ARHGAP22, PRPF19, ZNF513, LCORL, MTERF4, COL9A1, MLXIP, ZNF671, TDRD1, TMEM221, ADAMTS2,
CCNH, KIAA2013, LARS2, ENTPD6, COL6A1, LRP12, TMEM132B, SFPQ, MSMO1, STMP1, ZNF142, BCL11B, KIF25, TENT4B, SLC35C1, FCHO1, SPRING1, TIMELESS, TPGS2, GSTK1, FADS1, ROBO2, EXD3, ARID3A, IL17RB,
LYRM7, PHLPP1, AFDN, DCTPP1, SLC29A1, URB2, PEX11G
